Set: CRCGN014_HEPG2_3H:C11
Species: Homo sapiens
Database: Harmonizome dataset Carcinogenome Chemical Perturbation Carcinogenicity Signatures
Description: o-nitrosotoluene 40.8 um perturbation at 3 h in HEPG2 (Carcinogenome)
Set type: small molecule perturbation
Association: gene-small molecule perturbation associations by differential expression of gene following small molecule perturbation
Measurement: gene expression by L1000 assay

Increased expression (46):
HERC6, ABCC5, MLLT11, HMOX1, CBR3, CCL2, RPL39L, CHN1, INPP4B, SYNGAP1, HSPA1A, C2CD2, STIMATE, UBQLN2, IQGAP1, PMM2, MYLK, TXNRD1, GPER1, DRAP1, STK10, CIAO3, CXCL2, DUSP11, CARMIL1,
DDX60, IKBKE, FOSL1, EPHB2, TERT, CEP57, CYCS, GNAI2, IDE, CEBPZ, KCNK1, NUDT9, BAG3, PCK2, ABHD4, MAP7, STAP2, RRS1, MAMLD1, PIGB, RGS20

Decreased expression (34):
ZNF586, CCNB2, TLR4, GNAS, ANKRD10, CDC20, BPHL, LDHD, CASP7, GOLT1B, PRPF4, SLC7A5, KDM3A, HMGCS1, WDR7, PIK3R4, CD320, CDK6, FGFR4, LOC124907782, ATP6V0B, NFKBIA, GCAT, MTERF3, ZNF22,
SCCPDH, DNMT1, HAT1, NECTIN2, NT5DC2, PGM1, RNF167, ST6GALNAC2, AZGP1
